5707885-6438
Homo sapiens, Harmonizome dataset CMAP Signatures of Differentially Expressed Genes for Small Molecules

Set type: small molecule perturbation
Association: gene-small molecule associations by differential expression of gene following small molecule perturbation
Measurement: gene expression by microarray

Increased expression (99):
- ABTB2 (ankyrin repeat and BTB domain containing 2)
- ACVR2B (activin A receptor type 2B)
- AGGF1 (angiogenic factor with G-patch and FHA domains 1)
- AGMAT (agmatinase (putative))
- ALDH4A1 (aldehyde dehydrogenase 4 family member A1)
- ANKMY1 (ankyrin repeat and MYND domain containing 1)
- APP (amyloid beta precursor protein)
- ARHGEF2 (Rho/Rac guanine nucleotide exchange factor 2)
- ASB1 (ankyrin repeat and SOCS box containing 1)
- ASNS (asparagine synthetase (glutamine-hydrolyzing))
- ASPH (aspartate beta-hydroxylase)
- ATF3 (activating transcription factor 3)
- ATF7IP (activating transcription factor 7 interacting protein)
- ATF7IP2 (activating transcription factor 7 interacting protein 2)
- BCL2L2 (BCL2 like 2)
- CA5B (carbonic anhydrase 5B)
- CCDC93 (CCC complex scaffolding subunit CCDC93)
- CCNG2 (cyclin G2)
- CCPG1 (cell cycle progression 1)
- CD55 (CD55 molecule (Cromer blood group))
- CDH6 (cadherin 6)
- CEBPB (CCAAT enhancer binding protein beta)
- CEBPG (CCAAT enhancer binding protein gamma)
- CHAC1 (ChaC glutathione specific gamma-glutamylcyclotransferase 1)
- CLDND1 (claudin domain containing 1)
- CMKLR2 (chemerin chemokine-like receptor 2)
- CNNM2 (cyclin and CBS domain divalent metal cation transport mediator 2)
- CRY2 (cryptochrome circadian regulator 2)
- CSGALNACT2 (chondroitin sulfate N-acetylgalactosaminyltransferase 2)
- CXCL2 (C-X-C motif chemokine ligand 2)
- CXCL3 (C-X-C motif chemokine ligand 3)
- CXCL8 (C-X-C motif chemokine ligand 8)
- DDIT3 (DNA damage inducible transcript 3)
- DDIT4 (DNA damage inducible transcript 4)
- DNAJB9 (DnaJ heat shock protein family (Hsp40) member B9)
- DUSP1 (dual specificity phosphatase 1)
- ELF4 (E74 like ETS transcription factor 4)
- ETS2 (ETS proto-oncogene 2, transcription factor)
- FERMT2 (FERM domain containing kindlin 2)
- FLCN (folliculin)
- G3BP1 (G3BP stress granule assembly factor 1)
- GDAP1 (ganglioside induced differentiation associated protein 1)
- GK (glycerol kinase)
- GLRB (glycine receptor beta)
- GPM6B (glycoprotein M6B)
- H2AC14 (H2A clustered histone 14)
- HERPUD1 (homocysteine inducible ER protein with ubiquitin like domain 1)
- HROB (homologous recombination factor with OB-fold)
- HSPA6 (heat shock protein family A (Hsp70) member 6)
- IL6 (interleukin 6)
- ITPR2 (inositol 1,4,5-trisphosphate receptor type 2)
- KIF16B (kinesin family member 16B)
- KLHL24 (kelch like family member 24)
- KMT5A (lysine methyltransferase 5A)
- LMAN1 (lectin, mannose binding 1)
- LPCAT3 (lysophosphatidylcholine acyltransferase 3)
- MET (MET proto-oncogene, receptor tyrosine kinase)
- MINDY3 (MINDY lysine 48 deubiquitinase 3)
- MT1X (metallothionein 1X)
- MYO1B (myosin IB)
- NIBAN1 (niban apoptosis regulator 1)
- NUPR1 (nuclear protein 1, transcriptional regulator)
- PCK2 (phosphoenolpyruvate carboxykinase 2, mitochondrial)
- PIK3CB (phosphatidylinositol-4,5-bisphosphate 3-kinase catalytic subunit beta)
- PITPNM1 (phosphatidylinositol transfer protein membrane associated 1)
- PMAIP1 (phorbol-12-myristate-13-acetate-induced protein 1)
- PMS2P2 (PMS1 homolog 2, mismatch repair system component pseudogene 2)
- PNRC1 (proline rich nuclear receptor coactivator 1)
- PPP1R15A (protein phosphatase 1 regulatory subunit 15A)
- PSAT1 (phosphoserine aminotransferase 1)
- PTK2B (protein tyrosine kinase 2 beta)
- PTPN18 (protein tyrosine phosphatase non-receptor type 18)
- PTPN21 (protein tyrosine phosphatase non-receptor type 21)
- RNF41 (ring finger protein 41)
- RPS6KA2 (ribosomal protein S6 kinase A2)
- SAPCD1 (suppressor APC domain containing 1)
- SEMA3C (semaphorin 3C)
- SERPINB3 (serpin family B member 3)
- SERPINI1 (serpin family I member 1)
- SH3BGR (SH3 domain binding glutamate rich protein)
- SLC1A4 (solute carrier family 1 member 4)
- SLC30A1 (solute carrier family 30 member 1)
- SLC3A2 (solute carrier family 3 member 2)
- SLC7A11 (solute carrier family 7 member 11)
- SPTBN1 (spectrin beta, non-erythrocytic 1)
- SPTLC1 (serine palmitoyltransferase long chain base subunit 1)
- SQSTM1 (sequestosome 1)
- SRCAP (Snf2 related CREBBP activator protein)
- STARD5 (StAR related lipid transfer domain containing 5)
- STC1 (stanniocalcin 1)
- STC2 (stanniocalcin 2)
- THBD (thrombomodulin)
- TMEM231 (transmembrane protein 231)
- TRIB3 (tribbles pseudokinase 3)
- TRPC1 (transient receptor potential cation channel subfamily C member 1)
- UBOX5 (U-box domain containing 5)
- ZBTB1 (zinc finger and BTB domain containing 1)
- ZC3H12A (zinc finger CCCH-type containing 12A)
- ZNF446 (zinc finger protein 446)

Decreased expression (99):
A4GALT ADGRF1 ADRA2B AHDC1 AP1S1 APBA1 ASPSCR1 BMERB1 BTBD18 C1QB C1QTNF1 C8B CAND2 CCNJL CFAP44 CHML CHST2 CIDEB CLCA1 COBL COL9A3 DENND2B EPHB3 EYA4 FAM120C
FGF9 GK2 GMIP GRAP GRPR GUCY2D H3C11 H3C8 HHAT HIRA HIVEP3 HOXC10 HSD17B2 HSPB8 IFI44L ITPKA KBTBD4 KDM5C KIAA0513 KIF20B KIFC1 KLHL25 KRT86 LHB LY6G5C
MCMBP MMP13 MMP3 MUC3B NDP NDRG4 NFIX NPFFR1 NPR3 NTSR1 ONECUT2 OPA3 PLA2G2A PMFBP1 PRAMEF11 QPCTL RAB3A RNF126P1 RUNX1-IT1 SARS2 SAYSD1 SCN1B SCNN1G SDS SH3TC2
SLC1A3 SLC2A8 SLC39A1 SLC44A1 SLC9A2 SOBP SYNPO TBXAS1 TDRD1 TMEM121 TMEM156 TNKS2 TRAPPC14 TRIM9 TXNIP UBQLN4 UNC13A VASH2 YY2 ZCCHC2 ZHX2 ZNF107 ZNF215 ZNF358
